Organism: Homo sapiens
Source: Enrichr library LINCS L1000 Chem Pert
Set type: genes differentially expressed after treatment with a drug or compound
Resource: https://clue.io/

Up-regulated or higher (85):
ABCC5, ABHD4, ACKR3, AFF1, AGR2, AKR1C1, AKR1C2, ALCAM, ALDH5A1, ARID4B, ARMCX1, ATP9A, ATRX, BAZ2B, BCL6, BEX1, BEX3, BEX4, CCNG2, CDK19, CEACAM6, CEBPA, CELF2, CFLAR, COL2A1,
DAPK1, ERBB2, ERBB3, F13A1, FOXO4, FZD2, GABARAPL1, GABBR2, GPNMB, GYG2, HECA, HLA-DQA1, HLA-E, HSD17B11, HSPA1A, HSPA8, HSPB1, IFI6, KLHL24, KRT18, KRT19, MAGED2, MAOA, MARCKSL1, MKRN1,
MYO6, NBPF10, NDRG1, NEAT1, NFAT5, NOTCH2NLA, NPC2, NTS, P4HA2, PERP, PXDN, QPCT, RAB15, RB1CC1, RETREG1, RNF130, SERINC5, SGK1, SLPI, SOX4, SPEN, STK38, STXBP2, SULT1A1, SYNE2,
TAX1BP1, TNFSF10, TOX3, TSPAN13, TUBA1A, VAMP8, WDTC1, XIST, ZMYM2, ZNF91

Down-regulated or lower (80):
- FRZB (frizzled related protein)
- MTHFD2 (methylenetetrahydrofolate dehydrogenase (NADP+ dependent) 2, methenyltetrahydrofolate cyclohydrolase)
- PTGS2 (prostaglandin-endoperoxide synthase 2)
- PPARG (peroxisome proliferator activated receptor gamma)
- C1QBP (complement C1q binding protein)
- PPIF (peptidylprolyl isomerase F)
- LTF (lactotransferrin)
- NME1 (NME/NM23 nucleoside diphosphate kinase 1)
- PNP (purine nucleoside phosphorylase)
- PHLDA1 (pleckstrin homology like domain family A member 1)
- AKR7A3 (aldo-keto reductase family 7 member A3)
- FABP5 (fatty acid binding protein 5)
- MCM6 (minichromosome maintenance complex component 6)
- FKBP11 (FKBP prolyl isomerase 11)
- NOP16 (NOP16 nucleolar protein)
- FAS (Fas cell surface death receptor)
- NES (nestin)
- NME4 (NME/NM23 nucleoside diphosphate kinase 4)
- DEGS1 (delta 4-desaturase, sphingolipid 1)
- F12 (coagulation factor XII)
- CD320 (CD320 molecule)
- NOLC1 (nucleolar and coiled-body phosphoprotein 1)
- PPAT (phosphoribosyl pyrophosphate amidotransferase)
- MRTO4 (MRT4 homolog, ribosome maturation factor)
- MYLK (myosin light chain kinase)
- RAB20 (RAB20, member RAS oncogene family)
- NOP56 (NOP56 ribonucleoprotein)
- TIPARP (TCDD inducible poly(ADP-ribose) polymerase)
- POLE2 (DNA polymerase epsilon 2, accessory subunit)
- KCNMA1 (potassium calcium-activated channel subfamily M alpha 1)
- SRM (spermidine synthase)
- PYCR1 (pyrroline-5-carboxylate reductase 1)
- CDK4 (cyclin dependent kinase 4)
- ACTG2 (actin gamma 2, smooth muscle)
- CXCL8 (C-X-C motif chemokine ligand 8)
- DDX3Y (DEAD-box helicase 3 Y-linked)
- MYC (MYC proto-oncogene, bHLH transcription factor)
- TSPAN4 (tetraspanin 4)
- RPS4Y1 (ribosomal protein S4 Y-linked 1)
- EAF2 (ELL associated factor 2)
- CXCL12 (C-X-C motif chemokine ligand 12)
- EFNB2 (ephrin B2)
- RTN1 (reticulon 1)
- GAL (galanin and GMAP prepropeptide)
- P2RX5 (purinergic receptor P2X 5)
- MAFF (MAF bZIP transcription factor F)
- DUSP6 (dual specificity phosphatase 6)
- TMEM158 (transmembrane protein 158)
- PUS7 (pseudouridine synthase 7)
- ADGRE5 (adhesion G protein-coupled receptor E5)
- DDX21 (DExD-box helicase 21)
- SNAI2 (snail family transcriptional repressor 2)
- DTL (denticleless E3 ubiquitin protein ligase adapter)
- ISOC1 (isochorismatase domain containing 1)
- NXT1 (nuclear transport factor 2 like export factor 1)
- AREG (amphiregulin)
- TFRC (transferrin receptor)
- PCNA (proliferating cell nuclear antigen)
- AK4 (adenylate kinase 4)
- BOP1 (BOP1 ribosomal biogenesis factor)
- SCGB2A2 (secretoglobin family 2A member 2)
- FOSL1 (FOS like 1, AP-1 transcription factor subunit)
- MAOB (monoamine oxidase B)
- C7 (complement C7)
- IER3 (immediate early response 3)
- PXMP2 (peroxisomal membrane protein 2)
- GINS2 (GINS complex subunit 2)
- KLK6 (kallikrein related peptidase 6)
- GALNT6 (polypeptide N-acetylgalactosaminyltransferase 6)
- CDCA4 (cell division cycle associated 4)
- EZH2 (enhancer of zeste 2 polycomb repressive complex 2 subunit)
- TNC (tenascin C)
- GRWD1 (glutamate rich WD repeat containing 1)
- TGFB1I1 (transforming growth factor beta 1 induced transcript 1)
- PPP1R3C (protein phosphatase 1 regulatory subunit 3C)
- CDC25A (cell division cycle 25A)
- S100A9 (S100 calcium binding protein A9)
- SMAD1 (SMAD family member 1)
- PAICS (phosphoribosylaminoimidazole carboxylase and phosphoribosylaminoimidazolesuccinocarboxamide synthase)
- DLEU1 (deleted in lymphocytic leukemia 1)

Gene list: LJP006 HT29 24H-geldanamycin-3.33
